# ASP-3026

Organism: Homo sapiens
Source: Harmonizome dataset LINCS L1000 CMAP Chemical Perturbation Consensus Signatures
Set type: small molecule perturbation
Association: gene-small molecule associations by differential expression of gene following small molecule perturbation
Measurement: gene expression by L1000 assay

Increased expression (5):
- MOK (MOK protein kinase)
- ERBB3 (erb-b2 receptor tyrosine kinase 3)
- GDF11 (growth differentiation factor 11)
- CD74 (CD74 molecule)
- SOX10 (SRY-box transcription factor 10)

Decreased expression (3):
SNAP25, STMN2, RHOA
